Mdmx Acts Pervasive Preleukemic-To-Acute GSE164838 3
Mus musculus, Enrichr library RNAseq Automatic GEO Signatures Mouse

Study: GSE164838
Set type: genes differentially expressed between conditions of a GEO RNA-seq study

Up-regulated or higher (250):
Rcsd1, Zfp141, Fcer1g, Marcks, Dhrs3, Mgst2, Hmgn2, Cemip2, Tox, Ms4a3, Zap70, Cask, Gm45208, Xlr4a, Cpne2, Pam, C3, Anxa2, Ugp2, Krt83, Tmem215, Lat, Ppp2r5a, Thbs1, Slc28a2,
Dsp, Ncf1, Man1a, Pecam1, Cd9, Elovl5, Lin28a, Schip1, Retnlg, Atp8b4, Ces1d, Vsir, Dgkh, Gpr137c, Arpp21, Maf, Serpini1, Cd69, Rnase10, Prdx5, Ctsg, Ca9, Mcpt8, Inpp5j, Sytl4,
Gfra1, Otos, Serpinb1a, Card19, Glrx, Vcam1, Ica1, Rhou, Cd48, Stambpl1, A630095N17Rik, Fxyd5, Tbc1d9b, Fah, Tmsb10, Rgs8, Tmem216, S100a11, Cd63, BC100530, Lat2, Dstn, Ldhc, Abtb1, Stab2,
Pclaf, Ptgir, S100a9, Tnfaip8, Bin1, Tnfsf13b, B4galt1, Wfdc21, Flt3, Pxdn, Dnmt3l, Arhgdib, Ncam1, Entpd5, Arsb, Lcn2, Abhd2, Il1r2, Tmsb4x, Serpine2, Olfml2b, Gpi1, Gmfg, Tnfrsf18, Gtsf1l,
Rasa2, Calcrl, S100a13, Oxr1, Nxph1, Wnt5b, Pygl, Lrg1, Ap3s1, Sgms2, Lair1, Far2, Inhba, Spp1, Cd72, Sema4a, Scp2, Gpr141, Apaf1, Cd244a, Nucb2, Ppp1r42, Rab27a, Xpc, Prtn3,
Sri, Rflnb, Abca13, Hcst, Gm11212, Ceacam1, Gimap9, Arln, Gstm1, Adamtsl3, Ifitm6, Ethe1, 1600014C10Rik, Ncf4, Scin, Runx2, S100a8, Aff3, Thbs4, Tmem273, Tmed3, Cep19, Gca, Clec4d, Orm1,
Sptlc2, Slc35f2, Mgst1, Fam107b, Camp, Ighv1-29, Cpne3, Adgrg3, Poglut3, Tmem50b, Plp2, Tmx4, 1700012B09Rik, Atp1b1, Ankrd28, Il18rap, Fbln1, BC049762, Cd276, Crot, Klhl30, Itm2b, Spry2, Ednra, BC028528,
Atg101, Sptbn1, Strn, Synpo, Napsa, Rac2, Crip1, Alas1, Lcp1, Lamtor4, Rgcc, Gem, Tespa1, Clec4e, Hp, Arap2, Ccno, Dtnbp1, Lta4h, Gm12314, Fgl2, Dpysl2, Gpr65, Ccdc162, Ly6a2,
Fut7, Map3k15, Ptafr, Arhgap18, Pglyrp1, Agpat2, Ctla2a, Ffar2, Ppm1h, Septin1, Pram1, Elane, Ankrd63, Cd96, Emp3, Tnfrsf23, Cst7, Angptl8, Sh3bgrl3, Tnfrsf26, Laptm4b, Nkg7, Prom1, Cd177, Hexb,
Anxa1, Sp100, Gsr, Mxd3, Abhd17b, Clec12a, Clu, Cd93, Lrrc27, Dgat2, Rnd1, Lypd6b, Pigx, S100a1, Ngp, Hesx1, Ly6g, Trem3, Sult5a1, Cnrip1, Sulf2, Ltf, Gbe1, Slco3a1, Anxa3

Down-regulated or lower (250):
Mrpl37, Utp4, CR974586.5, Rnf32, Lhpp, Zfp977, Fgf11, Ube2l6, Bcl11a, Nr0b2, Btaf1, Vrk2, Slc25a1, Ldhb, Slc19a1, Prg3, Aplp2, Wars1, Prelid2, Fut8, Odaph, Mfsd2b, Myadml2, Xcl1, Ncr1,
Il31ra, Muc13, Comt, Minpp1, Dennd4a, Pheta2, Rnase6, Ccl19-ps5, Sdsl, Selenbp1, Bgn, Serpinf1, Akr1c19, Clip3, Grb10, Pycr2, Ephx2, Abcb6, Ftsj3, Gabarapl1, Uap1, C1qtnf12, Plxnc1, Timp3, Gm10384,
Ebi3, Bcl6b, C1qa, Igsf3, Ces2g, Tbrg4, Nat10, Fgd2, Apoe, Gm38392, Slc38a5, Fam110c, Cldn5, Tnfrsf13b, Tmem221, Mmp27, Amigo2, Uck2, Pcp4l1, Zcwpw2, Hacd4, Nup35, Clstn1, Zfp142, Grm1,
Sgsm3, Cdip1, Prdx4, Frat1, Nubp2, Mthfd1, Slc35a4, Slc41a3, Slc43a1, Dusp3, Gfi1b, Myo1d, Ptprc, Mef2c, Khk, Bysl, Mical3, Abhd16a, Dus3l, Slc66a2, Slc16a9, Myo15a, Pacsin2, Rln3, Tnfaip2,
Slamf1, Nfam1, Cd24a, Phlda2, Ddx4, Dact1, Xpnpep1, Urod, Gm15459, Scamp4, Steap3, Coa5, Iigp1, Tspan8, Nop2, Clec1a, Ermap, Adgrl4, Hoxb5, Zcchc18, Gpx1, Hmgcs2, Mcrip2, Ctsl, Ear2,
Gcdh, Gm973, Scarf1, Slc25a12, Cavin1, Mars1, Pnpla6, Gm4353, Pgap4, Cd86, Oat, Septin8, Ywhag, Rcn3, Gata1, Slc25a38, Eno2, Tnni2, Ca15, Ms4a6c, Derl1, Plekhg6, Leprot, Zbtb46, Trim47,
Gdf3, Foxh1, Capg, Gbp3, Il1rl1, Prpsap1, Cluh, Map1b, Kmt2c, Stac2, Socs2, Haao, Trim30c, Hsph1, Cd82, Sox6, Blvrb, Ncs1, Hap1, Mtcl2, Cd300a, Lgals1, Nphs2, Crisp2, Gbp7,
Deptor, Creg1, Pdzk1ip1, Sec61a1, Tpm4, Ccl19, Gapt, Ifrd2, Eps8l2, Tgm2, Tbl3, Hspb1, Oas1a, Gpc4, Ankrd33b, Aqp9, Fpgs, Usp10, Gpt2, Pes1, Pth1r, Lst1, Mllt3, Slc16a6, Paqr9,
Akt1s1, Notch3, Sphk1, Ccne1, Necap2, Ccdc86, Cryl1, Cdkn1c, Slc25a22, Uaca, Stat1, Acy1, Ccl19-ps4, Htra2, Abcf2, Phb2, Hdgf, Atp1b2, Vwa1, Sh3tc2, Rrp9, Tsga10ip, Shisa8, Cdc42bpa, Mast4,
Stard10, Aqp1, Fam171b, C1qc, Tbxas1, Tom1l1, Gfer, Adam15, Guca1a, Tek, Gm5909, Pkig, Casp3, Btk, Tfec, Ppan, Oas1g, Krt80, Ccl3, Sfrp4, Ppp2r1b, Csrp3, Def8, Ndufaf4, Asph
